Gene set: Perindopril (erbumine)_SW 900
Species: Homo sapiens
Database: Harmonizome dataset Tahoe Therapeutics Tahoe 100M Perturbation Atlas
Description: Perindopril (erbumine) perturbation in SW 900 cell line (Tahoe Therapeutics)
Set type: drug perturbation
Association: gene-drug perturbation associations by differential expression of gene following drug perturbation
Measurement: gene expression by RNA-seq

Increased expression (100):
- PTGS2 (prostaglandin-endoperoxide synthase 2)
- CYP1B1 (cytochrome P450 family 1 subfamily B member 1)
- FN1 (fibronectin 1)
- NAMPT (nicotinamide phosphoribosyltransferase)
- EXT1 (exostosin glycosyltransferase 1)
- HSPA5 (heat shock protein family A (Hsp70) member 5)
- CANX (calnexin)
- NPM1 (nucleophosmin 1)
- ITGA1 (integrin subunit alpha 1)
- GLIS3 (GLIS family zinc finger 3)
- CRIM1 (cysteine rich transmembrane BMP regulator 1)
- AHR (aryl hydrocarbon receptor)
- TPR (translocated promoter region, nuclear basket protein)
- RICTOR (RPTOR independent companion of MTOR complex 2)
- TMEM156 (transmembrane protein 156)
- HNRNPU (heterogeneous nuclear ribonucleoprotein U)
- PRRC2C (proline rich coiled-coil 2C)
- KDM3A (lysine demethylase 3A)
- ATP2B1 (ATPase plasma membrane Ca2+ transporting 1)
- EREG (epiregulin)
- TRIO (trio Rho guanine nucleotide exchange factor)
- TAS2R14 (taste 2 receptor member 14)
- SUCO (SUN domain containing ossification factor)
- ABL2 (ABL proto-oncogene 2, non-receptor tyrosine kinase)
- SIPA1L1 (signal induced proliferation associated 1 like 1)
- MCTP2 (multiple C2 and transmembrane domain containing 2)
- ANKRD28 (ankyrin repeat domain 28)
- SYT1 (synaptotagmin 1)
- ZSWIM6 (zinc finger SWIM-type containing 6)
- NCOA7 (nuclear receptor coactivator 7)
- TBC1D8 (TBC1 domain family member 8)
- ITGA2 (integrin subunit alpha 2)
- RAI14 (retinoic acid induced 14)
- ASPH (aspartate beta-hydroxylase)
- RAD21 (RAD21 cohesin complex component)
- GPCPD1 (glycerophosphocholine phosphodiesterase 1)
- PLEKHA5 (pleckstrin homology domain containing A5)
- CLTC (clathrin heavy chain)
- DST (dystonin)
- AOPEP (aminopeptidase O (putative))
- H1-0 (H1.0 linker histone)
- FBXW11 (F-box and WD repeat domain containing 11)
- ETV6 (ETS variant transcription factor 6)
- BZW1 (basic leucine zipper and W2 domains 1)
- GOLT1B (golgi transport 1B)
- ZC3H11A (zinc finger CCCH-type containing 11A)
- SMAD3 (SMAD family member 3)
- CDH11 (cadherin 11)
- AKAP9 (A-kinase anchoring protein 9)
- OSMR (oncostatin M receptor)
- MKLN1 (muskelin 1)
- DENND5B (DENN domain containing 5B)
- CLINT1 (clathrin interactor 1)
- HIF1A (hypoxia inducible factor 1 subunit alpha)
- SMYD3 (SET and MYND domain containing 3)
- NRG1 (neuregulin 1)
- TMSB4X (thymosin beta 4 X-linked)
- FNDC3A (fibronectin type III domain containing 3A)
- YBX3 (Y-box binding protein 3)
- ARHGAP35 (Rho GTPase activating protein 35)
- OGA (O-GlcNAcase)
- SEC31A (SEC31 homolog A, COPII component)
- MARCHF6 (membrane associated ring-CH-type finger 6)
- ETNK1 (ethanolamine kinase 1)
- EPS8 (EGFR pathway substrate 8, signaling adaptor)
- RPH3AL (rabphilin 3A like (without C2 domains))
- PELI1 (pellino E3 ubiquitin protein ligase 1)
- NEK7 (NIMA related kinase 7)
- MBD5 (methyl-CpG binding domain protein 5)
- APP (amyloid beta precursor protein)
- MBNL1 (muscleblind like splicing regulator 1)
- NIPBL (NIPBL cohesin loading factor)
- LMNA (lamin A/C)
- ELL2 (elongation factor for RNA polymerase II 2)
- ARIH1 (ariadne RBR E3 ubiquitin protein ligase 1)
- UGDH (UDP-glucose 6-dehydrogenase)
- SMURF2 (SMAD specific E3 ubiquitin protein ligase 2)
- KCNQ5 (potassium voltage-gated channel subfamily Q member 5)
- CPEB4 (cytoplasmic polyadenylation element binding protein 4)
- ARF1 (ARF GTPase 1)
- RAB1A (RAB1A, member RAS oncogene family)
- NFKBIZ (NFKB inhibitor zeta)
- PUM2 (pumilio RNA binding family member 2)
- TTC3 (tetratricopeptide repeat domain 3)
- CDC73 (cell division cycle 73)
- YWHAE (tyrosine 3-monooxygenase/tryptophan 5-monooxygenase activation protein epsilon)
- RANBP17 (RAN binding protein 17)
- ASH1L (ASH1 like histone lysine methyltransferase)
- CTNNB1 (catenin beta 1)
- HMGA2 (high mobility group AT-hook 2)
- SEC23A (SEC23 homolog A, COPII component)
- HDLBP (high density lipoprotein binding protein)
- LCORL (ligand dependent nuclear receptor corepressor like)
- NRP1 (neuropilin 1)
- LAMC1 (laminin subunit gamma 1)
- ANKRD17 (ankyrin repeat domain 17)
- TBC1D22A (TBC1 domain family member 22A)
- FNBP1 (formin binding protein 1)
- ARL6IP1 (ARL6 interacting reticulophagy regulator 1)
- VEGFC (vascular endothelial growth factor C)

Decreased expression (100):
- GAPDH (glyceraldehyde-3-phosphate dehydrogenase)
- NDRG1 (N-myc downstream regulated 1)
- VIM (vimentin)
- PTMA (prothymosin alpha)
- FTL (ferritin light chain)
- P4HB (prolyl 4-hydroxylase subunit beta)
- TMSB10 (thymosin beta 10)
- MT2A (metallothionein 2A)
- RPS6 (ribosomal protein S6)
- HSP90AA1 (heat shock protein 90 alpha family class A member 1)
- HILPDA (hypoxia inducible lipid droplet associated)
- HSP90B1 (heat shock protein 90 beta family member 1)
- PLIN2 (perilipin 2)
- FTH1 (ferritin heavy chain 1)
- ZFP36L1 (ZFP36 like 1 zinc finger CCCH-type)
- RPL35A (ribosomal protein L35a)
- PABPC1 (poly(A) binding protein cytoplasmic 1)
- ENO2 (enolase 2)
- KCNMA1 (potassium calcium-activated channel subfamily M alpha 1)
- RPL37A (ribosomal protein L37a)
- RPL9 (ribosomal protein L9)
- GBE1 (1,4-alpha-glucan branching enzyme 1)
- ACTG1 (actin gamma 1)
- PHLDA1 (pleckstrin homology like domain family A member 1)
- RPS8 (ribosomal protein S8)
- IFI27 (interferon alpha inducible protein 27)
- MRPS6 (mitochondrial ribosomal protein S6)
- HLA-B (major histocompatibility complex, class I, B)
- RPS12 (ribosomal protein S12)
- IGFBP3 (insulin like growth factor binding protein 3)
- FOSL1 (FOS like 1, AP-1 transcription factor subunit)
- TPT1 (tumor protein, translationally-controlled 1)
- B2M (beta-2-microglobulin)
- HMGA1 (high mobility group AT-hook 1)
- NUCKS1 (nuclear casein kinase and cyclin dependent kinase substrate 1)
- ERO1A (endoplasmic reticulum oxidoreductase 1 alpha)
- RPL23 (ribosomal protein L23)
- RPL12 (ribosomal protein L12)
- RPLP1 (ribosomal protein lateral stalk subunit P1)
- RPL31 (ribosomal protein L31)
- RPS25 (ribosomal protein S25)
- RPL37 (ribosomal protein L37)
- PKM (pyruvate kinase M1/2)
- RPLP2 (ribosomal protein lateral stalk subunit P2)
- HSP90AB1 (heat shock protein 90 alpha family class B member 1)
- RTN4 (reticulon 4)
- EGR1 (early growth response 1)
- POTEF (POTE ankyrin domain family member F)
- RPS16 (ribosomal protein S16)
- RPS23 (ribosomal protein S23)
- RPS11 (ribosomal protein S11)
- UQCRB (ubiquinol-cytochrome c reductase binding protein)
- RPS14 (ribosomal protein S14)
- RPS29 (ribosomal protein S29)
- S100A6 (S100 calcium binding protein A6)
- PFN1 (profilin 1)
- PDIA3 (protein disulfide isomerase family A member 3)
- RBPJ (recombination signal binding protein for immunoglobulin kappa J region)
- RPS3 (ribosomal protein S3)
- ENO1 (enolase 1)
- FLNB (filamin B)
- RPS27 (ribosomal protein S27)
- TPM4 (tropomyosin 4)
- SLC25A37 (solute carrier family 25 member 37)
- BNIP3L (BCL2 interacting protein 3 like)
- STC2 (stanniocalcin 2)
- RPS19 (ribosomal protein S19)
- RPS17 (ribosomal protein S17)
- SLC2A3 (solute carrier family 2 member 3)
- AKAP12 (A-kinase anchoring protein 12)
- RPS13 (ribosomal protein S13)
- UBE2E2 (ubiquitin conjugating enzyme E2 E2)
- RABGEF1 (RAB guanine nucleotide exchange factor 1)
- STC1 (stanniocalcin 1)
- SERPINE1 (serpin family E member 1)
- RPS24 (ribosomal protein S24)
- LGALS1 (galectin 1)
- RPL36 (ribosomal protein L36)
- RPL28 (ribosomal protein L28)
- S100A10 (S100 calcium binding protein A10)
- RPL34 (ribosomal protein L34)
- PPDPF (pancreatic progenitor cell differentiation and proliferation factor)
- CALM1 (calmodulin 1)
- RPL8 (ribosomal protein L8)
- IFI6 (interferon alpha inducible protein 6)
- RPLP0 (ribosomal protein lateral stalk subunit P0)
- SEPTIN7 (septin 7)
- TAF15 (TATA-box binding protein associated factor 15)
- CTSD (cathepsin D)
- WSB1 (WD repeat and SOCS box containing 1)
- MAP1LC3B (microtubule associated protein 1 light chain 3 beta)
- NALF1 (NALCN channel auxiliary factor 1)
- TOMM20 (translocase of outer mitochondrial membrane 20)
- HSPD1 (heat shock protein family D (Hsp60) member 1)
- SERPINE2 (serpin family E member 2)
- UBA6 (ubiquitin like modifier activating enzyme 6)
- INTS6 (integrator complex subunit 6)
- CALD1 (caldesmon 1)
- HLA-A (major histocompatibility complex, class I, A)
- RACK1 (receptor for activated C kinase 1)
